Gene set: AA-70-DH87_1uM
Species: Homo sapiens
Database: Harmonizome dataset NIBR DRUG-seq U2OS MoA Box Gene Expression Profiles
Description: Dose=1uM, Laduviglusib, Glycogen Synthase Kinase 3 (GSK-3) Inhibitors targeting GSK3A, GSK3B (Novartis, 9956119)
Link: https://pubchem.ncbi.nlm.nih.gov/compound/9956119
Set type: drug perturbation
Association: gene-drug perturbation associations by differential expression of gene following drug perturbation
Measurement: gene expression by RNA-seq

Increased expression (19):
RPLP2, UQCRC1, APRT, EIF5AL1, COX8A, RPS11, SNX8, CCT7, MVP, RPL18, ATOX1, RPLP1, ZNF90, PDLIM4, SNRPB, RPS16, PYCR1, RPS29, COX6B1

Decreased expression (17):
CAV1, FAM120AOS, SERPINE1, DHRS7, SLC25A15, CTBP2, CDKN2C, DPY19L1, COBL, GDNF, GRSF1, NFKB1, MT2A, CTNNBIP1, FSTL1, PPP6C, AKTIP
